Organism: Homo sapiens
Source: Harmonizome dataset Carcinogenome Chemical Perturbation Carcinogenicity Signatures
Set type: small molecule perturbation
Association: gene-small molecule perturbation associations by differential expression of gene following small molecule perturbation
Measurement: gene expression by L1000 assay

Increased expression (20):
LCN2, SQOR, PPARG, CBR3, WASF3, CEBPZ, USP6NL, ABHD6, STK10, MLLT11, PCK2, PACSIN3, STXBP1, UBQLN2, HLA-DRA, E2F2, NSA2, LOC122526780, NOSIP, SMARCD2

Decreased expression (20):
ADI1 LDHD CNDP2 MRPS2 FASTKD5 EGF CDC20 NRIP1 AZGP1 YME1L1 POLR2I RAI14 FGFR4 NGRN FBXO7 CCNB2 LY75-CD302 EIF5 ACLY KDM3A

Set: CRCGN013_HEPG2_24H:H13
nifedipine 40.0 um perturbation at 24 h in HEPG2 (Carcinogenome)
